Organism: Homo sapiens
Source: Enrichr library Drug Perturbations from GEO
Set type: genes differentially expressed after treatment with a drug or compound
Resource: http://www.ncbi.nlm.nih.gov/geo/

Up-regulated or higher (237):
ADORA2B, AGO2, ANKRD22, ANLN, APOBEC1, ARFGAP3, ARG2, AXDND1, BACE2, BAG3, BASP1, BIRC5, BLOC1S5, BUB1B, C2CD4A, C4BPA, C4BPB, CAPN8, CASP1, CBX5, CCDC86, CCL11, CCNA2, CCNB1, CD38,
CD55, CD72, CDC20, CDC25B, CDC45, CDC6, CDCA5, CDK1, CENPA, CENPE, CENPW, CEP55, CERT1, CFI, CHAC2, CHI3L1, CKAP4, CLDN1, COX20, CRELD2, CRYBB2, CTHRC1, CTPS1, CXCL3, CXCL5,
CYP4X1, DDX17, DEFA5, DEFA6, DEFB4A, DHRS9, DLGAP5, DMBT1, DNAJB11, DNAJC3, DUOX2, DUOXA2, DUSP6, EFNB2, EIF1AY, ELOVL6, EMC9, ENTPD7, EP300-AS1, EYA2, EZH2, FAM3B, FAM86B1, FCGR3A, FCGR3B,
FEN1, FICD, FOXM1, FTSJ3, GARS1, GJA1, GMPPB, GNPNAT1, GOLT1A, GPT2, GPX8, HCAR3, HIPK1, HLA-DQB1, HLA-DRB3, HMMR, HSPA1B, HSPA5, HSPH1, HYAL1, IL1RN, IL33, IL7R, INPP1, IPO4,
ITGA2, KDELR3, KDM5D, KIF11, KIF15, KIF18B, KIF20A, KMT2E, KNSTRN, KNTC1, KPNA2, L1TD1, LCN2, LINC00261, LINC00540, LIPG, LMNB1, LOC100134445, LOC100190986, LOC100506966, LOC100507328, LOC100510649, LOC643733, LOC729680, LPCAT1,
LYN, MALAT1, MANF, MAT2A, MEIS3P1, MELK, MIX23, MKI67, MLKL, MMP1, MMP10, MMP3, MON1A, MSTO1, MYBL2, NCAPG, NCAPG2, NCAPH, NDC80, NFE2L3, NMU, NOC3L, NOP14, NOP58, NPTX2,
NR1D2, NTS, NUF2, ODC1, OLFM4, OR2A7, ORC6, OTC, PAK1IP1, PBK, PCSK9, PDK3, PDZD8, PGM3, PLEK2, PNP, PPAT, PPIL1, PPP3R1, PRC1, PRPF38B, PSRC1, PUSL1, PYGL, RAB12,
RASA2, REG1A, REG1B, REG3A, REG4, RPP40, RPS24, RPS4Y1, RPS6KB2, RPUSD4, RRM2, RRP7A, RRS1, RUMY4, SACK1D, SAR1A, SDF2L1, SERPINA3, SERPINB5, SFXN2, SH2B2, SHCBP1, SLC20A1, SLC25A37, SLC6A14,
SNHG1, SPAG4, SPINK4, SPNS2, SPRED1, SRD5A3, SRM, STARD4, SUV39H1, TACC3, TCL1A, TCN1, TFPI2, TIMM10, TIMP1, TLCD3A, TNIP3, TPX2, TRIM40, TRIM59, TRIP13, TSLP, TULP4, TWNK, UGT2B15,
UGT2B17, USF1, VMP1, VRK1, YAE1, ZBTB8A, ZCCHC2, ZNF383, ZNF562, ZNF879, ZWILCH, ZWINT

Down-regulated or lower (363):
ABCB1, ABCC4, ABCC6P1, ABCG2, ACSF2, ACSL1, ADGRG7, ADM, AKAP19, AKR1C2, ALDOC, ALKAL2, ALOX5AP, AMACR, ANKRD40CL, AOAH, APOBEC3A, APOBEC3B, APPL2, AQP11, AQP7, AQP8, ASB13, ASPN, ATF3,
ATG14, B3GALT5-AS1, B3GNT8, BAMBI, BCO1, BDKRB1, BMAL1, BTG2, BTNL3, C19orf33, C1orf210, C3orf85, CA1, CA4, CAMK1D, CAPG, CAPN13, CCDC146, CCDC28A, CCL14, CCL18, CCL19, CCL21, CCL3, CCN2,
CD14, CD163L1, CD177, CD2, CD69, CDC42EP3, CDHR1, CDHR5, CDK20, CDKN2B, CDKN2B-AS1, CEACAM7, CENPQ, CHP1, CHP2, CHRDL1, CHST5, CIPC, CLC, CLDN8, CLEC3B, CNKSR3, CNTN3, COL17A1, COLEC12,
CPNE5, CPT1A, CRIP1, CSRNP1, CTH, CTSA, CTSO, CXCL10, CYP27A1, CYP2S1, CYP3A4, CYP4F2, CYP4F3, DDAH2, DDX60, DEFB1, DEPDC7, DHRS11, DPP10-AS1, DUSP1, DUSP2, DUSP5, EDN1, EDN3, EEF2K,
EFNA1, EGLN3, ELMO1, ENTREP2, EPDR1, EPHA2, ERAP2, ERLN, F13A1, FAM110C, FAM47E, FBXO32, FLNA, FLVCR1-DT, FOSB, FOXF2, FXYD1, FZD7, GABRA2, GADD45A, GBP3, GHR, GINM1, GLDN, GMCL2,
GPRIN2, GREM1, GREM2, GUCA2A, GUCA2B, GZMA, GZMK, H1-2, H2AC19, H2AC6, H2BC10, H2BC12L, H2BC21, H2BC4, H2BC5, H2BC6, H2BC7, H2BC9, H3C10, HAVCR1, HHLA2, HLA-DRB4, HMGCS2, HMGN2P46, HMOX1,
HPGD, HRCT1, HSD17B2, HSD3B2, HSPB3, IFIT1, IFIT2, IFIT5, IGFBP3, IL15, IL2RG, IL32, IL6R, IMPA1, ING4, INSL5, IP6K2, IRF6, ISG15, ITPKA, JUND, KCNS3, KCTD4, KLF10, KLK1,
LAMA1, LEAP2, LGALS2, LGMN, LINC00294, LINC00668, LINC00992, LINC01003, LINC01082, LOC100129550, LOC100288781, LOC100506591, LOC100506979, LOC100507025, LOC100507307, LOC100507773, LOC286052, LPIN2, LRP4, LRRC19, MAB21L3, MAFF, MAP1LC3B, MAX, MCOLN1,
MCOLN2, MEP1A, MMP28, MOSPD1, MPEG1, MPG, MS4A12, MS4A8, MST1, MT1M, MUC12, MXI1, MYH11, MYL9, MYO15B, NAAA, NAALADL1, NBPF20, NCF4, NDN, NDRG1, NEU1, NEURL1B, NFIL3, NHEJ1,
NHERF1, NHERF4, NKG7, NPAS2, NR4A1, NR4A2, NTN4, NWD2, OCEL1, OLFML3, OPN3, OTUD1, P2RX4, P2RY1, PADI2, PAG1, PAIP2B, PBLD, PCK1, PDCD4, PDK2, PDK4, PDLIM2, PDZK1, PEX26,
PIM1, PLA2G12B, PLAAT4, PLEKHG6, PLOD2, PLPP1, PMAIP1, PMM1, PNLIPRP2, PPP1R14A, PPP1R15A, PPP1R3B, PRAP1, PRSS23, PRSS8, PSD3, PTPRR, PTX3, PYY, RAB17, RASSF10, RBM24, RCAN2, RELB, RETREG1,
RHOBTB1, RHOU, RIMKLA, RIPK4, RMND5A, RND1, RNF125, RNF186, RUNDC3B, S100A4, SCG2, SCGN, SCNN1B, SECTM1, SERTAD3, SGK2, SHROOM2, SLC13A2, SLC16A1, SLC16A9, SLC19A3, SLC1A1, SLC22A4, SLC22A5, SLC25A20,
SLC25A34, SLC30A10, SLC35G1, SLC46A1, SLC51A, SLC51B, SLC6A19, SLC7A7, SMIM5, SNORD123, SOWAHA, SPMIP4, SPMIP6, SPRYD7, SST, SSUH2, ST6GALNAC3, STEAP3, SVOPL, TAGLN, TAX1BP3, TCN2, TEN1, TESK2, TGFA,
THRB, TICAM1, TLDC2, TLR3, TMCC3, TMED6, TMEM140, TMEM200A, TMEM37, TMEM38B, TMEM72, TNFAIP3, TNFSF10, TRANK1, TRHDE, TRMT2B, TRPM6, TSPAN7, TTC22, TUBAL3, TUBB2A, UBD, UGT1A9, VAV3, VCAM1,
VEGFA, VIPR1, VLDLR, VLDLR-AS1, VSIG2, VSIG4, XIST, YPEL5, ZBTB48, ZFP36, ZNF674-AS1, ZNF880, ZP3

Gene list: mesalazine DB00244 human GSE38713 sample 3289
Study: GSE38713
